# GSE189653,GSE203344 2 V 1 FLUOXETINE MOUSE

Organism: Mus musculus
Source: Enrichr library RummaGEO DrugPerturbations 2025
Set type: genes differentially expressed after treatment with a drug or compound
Resource: https://rummageo.com/

Up-regulated or higher (1354):
2510039O18Rik, 6430548M08Rik, Aars2, Aatk, Abca2, Abca4, Abca7, Abcf2, Abcg1, Abcg4, Abhd12, Abhd14b, Abhd16a, Abhd4, Abhd8, Ablim2, Abr, Abtb1, Acacb, Acad10, Ace, Ackr5, Acot11, Acsbg1, Actr1b,
Adam11, Adamts2, Adamtsl4, Adamtsl5, Adar, Adcy9, Add2, Adgra2, Adi1, Adora1, Adra1d, Adra2a, Adra2c, Adrb1, Adss1, Aebp1, Agfg2, Agpat3, Agtrap, Ahdc1, Aifm3, Ak1, Ak4, Alad, Aldh2,
Aldh4a1, Aldoa, Aldoc, Alkbh5, Alkbh6, Alox12b, Als2cl, Ambra1, Amfr, Amigo1, Amigo2, Amotl2, Ampd2, Anapc13, Anapc2, Ankrd33b, Ankrd34a, Ankrd40, Ankrd54, Ankrd9, Anks1, Ano8, Anxa11, Anxa7, Dao,
Ap1b1, Ap2a2, Apba3, Apbb3, Apeh, Aplp1, Aqp6, Arap1, Por, Arhgap23, Arhgap27, Arhgap39, Arhgap44, Arhgef10, Arhgef11, Arhgef17, Arhgef18, Arhgef19, Arhgef25, Arhgef4, Arid5a, Arl2, Arrb1, Arsa, Arsg,
Asb6, Aspg, Ass1, Atg101, Atg13, Atg16l2, Atg2a, Atg4d, Atg9a, Atmin, Atp1a1, Atp1a3, Atp2a3, Atp2b2, Atp6v0e, Atp8b2, Aurkaip1, Axl, Azin2, B3gat3, Babam1, Bag3, Bag6, Bahd1, Baiap2,
Bcam, Bcar1, Bcas3, Bckdha, Bcl2l1, Bcl2l2, Bcl7b, Bcr, Bhlhe40, Bhlhe41, Bin1, Bloc1s4, Borcs5, Borcs6, Brap, Bri3bp, Brms1, Brsk2, Bsn, Btbd17, Btbd2, Btbd9, C1ql2, C1qtnf5, Ca2,
Cables1, Cabp7, Cactin, Camk2n1, Camkk1, Camta2, Cant1, Capn1, Capn15, Card10, Carns1, Caskin1, Castor1, Castor2, Cavin1, Cbfa2t3, Cbx7, Ccar2, Ccdc136, Ccdc149, Ccdc157, Ccdc28a, Ccdc85b, Ccdc85c, Ccdc92,
Ccdc92b, Ccm2, Ccnd3, Cd151, Cd81, Cd82, Cdc42ep1, Cdc42ep4, Cdh22, Cdip1, Cdk18, Cdk2ap2, Cdr2l, Cds2, Cebpa, Cebpd, Celsr2, Cep104, Cep170b, Chchd10, Chdh, Chmp4b, Chrd, Chst8, Ciao3,
Ckb, Clcn6, Clcn7, Clec16a, Clic6, Clip3, Clmn, Cln6, Cln8, Clpb, Clstn1, Clstn3, Clu, Cluh, Cmtm4, Cmtr1, Cnnm1, Cnnm2, Cnnm3, Cnnm4, Cnot12, Cntfr, Cntn2, Cntnap1, Cops7a,
Copz2, Coq2, Coq8a, Coro2b, Cox4i1, Cpeb1, Cplx1, Cpt2, Cracdl, Crebl2, Crtc1, Cry2, Cryab, Csf1, Csnk1d, Csnk1g2, Csrnp1, Csrp1, Ctbp1, Ctdsp1, Ctdsp2, Ctsd, Ctsf, Ctsz, Cul9,
Cxxc1, Cxxc5, Cyb561, Cyb5d2, Cyc1, Cyfip2, Cygb, Cyp2s1, Cys1, Cystm1, Cyth1, Dab2ip, Dagla, Daglb, Dalrd3, Dapk3, Dbndd1, Dbp, Dcaf8, Dctn1, Ddit3, Ddn, Ddr1, Ddrgk1, Ddx24,
Dedd2, Dennd4b, Derl3, Desi1, Dexi, Dgcr2, Dgkz, Dhrs3, Dhx30, Dhx37, Dhx38, Diaph1, Dipk1b, Dipk1c, Diras1, Disp3, Dlec1, Dlk1, Dnah1, Dnaja4, Dnajb2, Dnajc16, Dnm1, Dnttip1, Doc2b,
Dohh, Dok3, Dok7, Gpt, Dpf2, Dpp9, Drap1, Drc7, Dtnbp1, Dusp1, Dusp28, Dvl1, Dym, Dynll2, Ecsit, Edc4, Eef1a2, Eeig1, Efhd2, Egln2, Egr3, Eif4ebp2, Ell, Emc1, Emc10,
Emilin2, Eml3, Endog, Endov, Eno2, Eno4, Hlf, Nbl1, Epdr1, Epha10, Ephx1, Epn3, Epop, Epor, Eps8l2, Ercc2, Espn, Esrra, Esyt1, Etnppl, Ets2, Etv3, Etv5, Evc, Evc2,
Evpl, Exoc3l4, Exoc7, Exoc8, Extl3, Ezh1, Fads6, Faim2, Fam117a, Fam174a, Fam20c, Fam217b, Fam234b, Fam43a, Fam53b, Fam76a, Fam78a, Fbln1, Fbxl14, Fbxl16, Fbxo10, Fbxo2, Fbxo27, Fbxo31, Fbxo44,
Fbxw4, Fbxw8, Fcgrt, Fcsk, Fdx1, Fgfr1, Fgfr3, Ficd, Fitm2, Fkbp2, Fkbp4, Fkrp, Flcn, Flii, Flrt1, Flywch1, Fmnl1, Fn3k, Fndc10, Fndc4, Foxj1, Foxk1, Foxo4, Frmd6, Frmd8,
Fth1, Fto, Fxr2, Fxyd1, Fzd2, G6pc3, Gaa, Gabbr1, Gabrd, Gadd45g, Gadd45gip1, Galnt16, Galnt17, Galnt6, Galnt9, Gas2l1, Gas6, Gata2, Gba2, Gcat, Gcn1, Rgs16, Gdpd5, Get3, Gfod1,
Gga1, Gga3, Ggt7, Git1, Gjb1, Gjb2, Gldc, Gls2, Glt8d2, Glul, Gna12, Gnas, Gne, Gns, Gorasp1, Got1, Got2, Gpank1, Gpat3, Gpatch3, Gpld1, Gpr108, Gpr137, Gpr146, Gpr37,
Gpr37l1, Gpr62, Gprc5b, Gpx4, Grhpr, Grin1, Grin2c, Grina, Grip2, Grk2, Gse1, Gstt1, Gtf2i, Gtf2ird2, Gtf3c1, Gtpbp1, Gtpbp3, H1f2, H6pd, Habp4, Hapln2, Hapln4, Hcn2, Hdac11, Hdac6,
Hectd3, Hectd4, Hepacam, Hgs, Hhatl, Hint2, Hipk4, Hmg20b, Hmga1, Hmgxb3, Homer3, Hps6, Hrh3, Hs1bp3, Hsf4, Hspa1a, Hspa2, Hspb1, Hspb8, Hyou1, Icmt, Idnk, Idua, Ier3, Ier5,
Iffo1, IFI27L2, Ifitm10, Igdcc4, Igfbp6, Igfn1, Igsf8, Il11ra1, Il17d, Il17ra, Il17re, Il4ra, Ilf2, Ilrun, Inafm1, Inafm2, Ino80b, Inpp4a, Inpp5e, Inpp5j, Insyn1, Ints1, Ip6k1, Ipo13, Ipo8,
Iqsec1, Iqsec2, Iqsec3, Irak2, Irx3, Itga10, Itga3, Itgb4, Itgb5, Itih3, Itm2c, Itpk1, Itpka, Itpkb, Itpr3, Jade1, Jade2, Jdp2, Josd1, Josd2, Jph3, Jun, Jup, Kat14, Kat7,
Kcna6, Kcnab2, Kcnab3, Kcnb1, Kcnc3, Kcnc4, Kcng4, Kcnh2, Kcnj11, Kcnj12, Kcnj14, Kcnj9, Kcnk12, Kcnk13, Kcnk3, Kcnq2, Kcnt1, Kctd1, Kctd10, Kctd2, Kctd21, Kdm5c, Khk, Kif13b, Kif1c,
Kif3c, Kif5a, Kifc3, Kl, Klc1, Klc2, Klc4, Klf15, Klhdc3, Klhdc7a, Klhdc7b, Klhl21, Klhl26, Klhl40, Kmt2d, Kndc1, Kremen1, Ksr1, Lama5, Lamc1, Lancl1, Laptm4b, Larp6, Lcat, Ldhd,
Letm1, Lgals3bp, Lgi3, Lgi4, Limk1, Lingo3, Lipe, Lman2, Lmna, Lmnb2, Lmtk2, Lpin1, Lratd1, Lrig1, Lrp1, Lrp4, Lrp5, Lrrc24, Lrrc38, Lrrc47, Lrsam1, Ltbp3, Lynx1, Lysmd2, Lzts2,
Lzts3, Macrod1, Madd, Maf1, Mafk, Magee1, Bap1, Man2b2, Map1a, Map2k1, Map2k7, Map3k11, Map3k14, Map3k3, Map4k2, Map7d1, Mapk8ip2, Mapk8ip3, Mapkapk2, Mapre3, Mast3, Mboat7, Mcfd2, Mcm3ap, Mef2d,
Megf8, Mei1, Men1, Mepce, Metrn, Metrnl, Mfn2, Mfrp, Mfsd12, Mgat3, Mgrn1, Mib2, Mid1ip1, Mideas, Miga2, Mink1, Mlc1, Mlec, Mllt6, Mlph, Mlycd, MMP23B, Mob2, Mocs3, Mogs,
Mon1a, Mroh1, Mroh5, Mroh7, Mrpl44, Mrps34, Mrtfa, Mt3, Mta3, Mtch1, Psap, Mtcl1, Mthfr, Mtmr12, Mtmr3, Mtor, Mul1, Mvb12a, Mvp, Mxd4, Mxra7, Mycbpap, Myh7, Myh7b, Myo18a, Myo1c,
Myo1d, Mypop, Myrf, Nab2, Nacc1, Nacc2, Naga, Naglu, Nagpa, Napa, Nat8l, Nbeal2, Ncaph2, Ncdn, Nckipsd, Ncor2, Ncs1, Ndrg1, Ndrg2, Ndrg4, Ndufaf8, Ndufb10, Ndufb4, Ndufs7, Ndufv1,
Nectin4, Nelfb, Neurl1a, Neurl4, Nfatc2, Nfe2l1, Nfic, Nfs1, Nherf1, Nherf2, Niban2, Nipal3, Nisch, Nkx6-2, Nmt1, Nol6, Nop53, Npc1, Nphp4, Npr1, Npr2, Nptx1, Nr1d1, Nr1h2, Nr1h3,
Nr2f6, Nrip2, Nrsn1, Nrsn2, Nsf, Nt5dc3, Nt5m, Ntaq1, Ntn5, Ntsr2, Nucb1, Numa1, Nxn, Oaz1, Ociad2, Ogdh, Ogdhl, Ogfod1, Oplah, Orai2, Orai3, Osbpl7, Otud1, Otud5, Otud7a,
P3h4, P4htm, Pacsin1, Padi2, Pank4, Panx2, Paqr4, Paqr6, Paqr7, Pard6a, Parp12, Patz1, Pbx2, Pbxip1, pc, Pcbp1, Pcbp2, Pcdhga12, Pcdhga4, Pcif1, Pck2, Pcnt, Pcnx2, Pcsk6, Pdcd7,
Pde8a, Pdk2, Pdk4, Pdlim1, Pdxk, Pdxp, Pef1, Peli3, Per1, Per2, Per3, Pex14, Pex5l, Pex6, Pfdn2, Pfkl, Pfkm, Pgap6, Pgbd5, Pgm1, Pgp, Phf1, Phlda3, Phldb1, Phospho1,
Phyhip, Pi4k2a, Pi4ka, Pianp, Pias3, Pias4, Pigv, Pigz, Pik3ip1, Pim3, Pink1, Pip4k2c, Pip4p1, Pip5k1a, Pithd1, Pitpnm1, Pitpnm2, Pitpnm3, Pkm, Pla2g12a, Plaat3, Plbd2, Plcb3, Plcd3, Plch2,
Plec, Plekha6, Plekhb1, Plekhb2, Plekhh3, Plekhj1, Plekhm2, Plekho1, Plekho2, Plin3, Plk5, Plod1, Pltp, Plxdc1, Plxnb1, Plxnb2, Pnkd, Pnma8b, Pnpla2, Pnpla6, Pnpla7, Pnpo, Pnrc1, Pofut2, Pold1,
Polg, Poll, Polr2m, Polr3h, Polrmt, POM121C, Pomgnt2, Pop5, Porcn, Pou3f3, Ppcdc, Ppip5k1, Ppm1f, Ppme1, Ppp1r11, Ppp1r12c, Ppp1r13b, Ppp1r13l, Ppp1r14a, Ppp1r37, Ppp1r3f, Ppp2r5a, Ppp5c, Ppp6r1, Ppp6r2,
Pptc7, Prag1, Prdm16, Prdx5, Prelp, Prex1, Prkaca, Prkag1, Prkar1b, Prkcd, Pkd1, Prmt7, Prnp, Prob1, Prodh, Prr13, Prr18, Prr5l, Prrt3, Prss53, Prxl2b, Pskh1, Psmb8, Psmc5, Ptcd1,
Ptgds, Ptges2, Ptk2b, Ptpa, Ptpn14, Ptpn23, Ptprn, Pwp2, Pwwp2b, Tns1, Pygb, Pygm, Qdpr, Qprt, Rab11fip3, Rab11fip4, Rab11fip5, Rab43, Rab4b, Rabac1, Rabep2, Rabl6, Rad23a, Rad51d, Rangap1,
Rap1gap, Rap1gap2, Rapgef3, Rapgef4, Rasgrf1, Rbfox3, Rbm14, Rcc2, Rell2, Relt, Renbp, Repin1, Rere, Retreg2, Retsat, Rfxank, Rhob, Rhobtb2, Rhog, Rhot2, Rilpl1, Rims3, Rnase12, Rnaseh2a, Rnf114,
Rnf123, Rnf157, Rnf166, Rnf167, Rnf187, Rnf216, Rnf220, Rnf31, Rnf39, Snurf, Rnh1, Rom1, Rp9, Rps21, Rps27a, Rps6ka4, Rptor, Rpusd1, Rrp12, Rtkn, Rtn4rl1, Rubcn, Rundc1, Rxra, S100a1,
Cabp1, Samd4b, Samm50, Sap30l, Sardh, Sart1, Sbf1, Scamp5, Scap, Scly, Scn1b, Scn2b, Scn4b, Scrib, Scrn2, Scrt1, Scx, Scyl1, Sdc4, Sdf2l1, Sdf4, Sdr39u1, Sdsl, Sec14l2, Sec14l5,
Sec31a, Selenoo, Sema3b, Sema3g, Sema7a, Septin4, Sertad1, Setd1a, Sez6l2, Sfrp5, Sft2d2, Sgsm1, Sh2b3, Sh2d5, Sh3bp1, Sh3bp5l, Sh3glb2, Sh3pxd2a, Sh3tc2, Shf, Shroom1, Sik3, Sin3b, Sipa1l1, Sipa1l3,
Siva1, Skic2, Slc12a5, Slc13a3, Slc15a4, Slc16a11, Slc18a3, Slc20a2, Slc23a2, Slc24a4, Slc25a25, Slc25a29, Slc27a1, Slc2a1, Slc2a8, Slc32a1, Slc35e1, Slc35f6, Slc35h1, Slc38a12, Slc39a13, Slc39a14, Slc39a7, Slc41a1, Slc45a1,
Slc49a3, Slc4a11, Slc4a2, Slc5a5, Slc5a6, Slc61a1, Slc66a1, Slc66a2, Slc6a1, Slc6a11, Slc6a13, Slc6a17, Slc6a4, Slc6a8, Slc6a9, Slc9a1, Slc9a2, Slc9a8, Slit3, Smad3, Smad7, Smg5, Smim1, Smim12, Smoc2,
Smox, Snph, Snta1, Snx17, Snx21, Snx33, Socs7, Sorbs3, Sort1, Sowahb, Sox9, Sphk1, Sphk2, Spire2, Spns2, Spock2, Spryd3, Spsb3, Sptb, Sptbn2, Sptbn4, Sptbn5, Sqstm1, Srf, Srrm3,
Ssbp3, Ssh1, St3gal2, St3gal3, St3gal4, St6galnac4, Stac2, Stard10, Stard3, Stat5b, Stim1, Stimate, Stk11, Stk11ip, Stk24, Stk35, Stk40, Stxbp1, Suds3, Sult4a1, Sun2, Suox, Susd6, Sv2a, Syde1,
Sympk, Syn2, Syngr1, Synj2, Sys1, Syt12, Syt13, Syt3, Syt7, Syvn1, Tacc1, Tacr1, Taf6, Tamalin, Tap2, Tapbp, Tbc1d10a, Tbc1d10b, Tbc1d17, Tbc1d22a, Tbc1d9b, Tbkbp1, Tbl2, Tcf25, Tcirg1,
Tcn2, Tecpr1, Tef, Tesc, Tfe3, Tfeb, Tfip11, Tgfbrap1, Tgm2, Thap3, Thbs4, Them6, Timm22, Tinagl1, Tle5, Tln1, Tlnrd1, Tmcc2, Tmco6, Tmem106c, Tmem109, Tmem132e, Tmem143, Tmem151b, Tmem160,
Tmem184b, Tmem201, Tmem205, Tmem240, Tmem248, Tmem25, Tmem250, Tmem268, Tmem276, Tmem278, Tmem59, Tmem59l, Tmem63a, Tmem94, Tnfaip6, Tnfsf12, Tnk2, Tnnt2, Tns2, Tnxb, Tob2, Tollip, Tom1l2, Tomm34, Tpcn1,
Tpgs1, Tppp3, Tpra1, Tprg1l, Trabd, Traf1, Traf2, Trak1, Trappc10, Trappc5, Trappc9, Trh, Trib1, Trim32, Trim66, Trim8, Trio, Trip10, Trmt44, Trnp1, Trp53i13, Trpm2, Trpv4, Trrap, Tsc2,
Tsc22d4, Tsen54, Tspan11, Tspan33, Tspo, Tspyl1, Tspyl4, Ttc7, Ttll11, Ttll3, Ttyh2, Tubb4a, Tubgcp6, Tut1, Twf2, Tyro3, Uap1l1, Ube2g2, Ube2o, Ube3b, Ubn1, Ubr4, Uckl1, Ucp3, Ulk1,
Unc13d, Unc5a, Unc5b, Upf1, Upp2, Uqcrc1, Urgcp, Usf2, Usp19, Usp2, Usp20, Usp30, Usp35, Usp5, Vapb, Vegfb, Vps11, Vps18, Vwa1, Wars1, Wbp2, Wdr25, Wdr81, Wdr86, Wfikkn2,
Wfs1, Whrn, Wipf2, Wipf3, Wnk2, Wnk4, Wnt10a, Wnt6, Wnt7a, Wrap73, Wrnip1, Wscd1, Wscd2, Wwox, Yif1b, Yipf2, Yipf3, Ypel3, Ypel4, Zbtb4, Zbtb40, Zbtb7a, Zbtb7b, Zc3h10, Zc3h4,
Zdhhc14, Zer1, Zfp142, Zfp219, Zfp276, Zfp296, Zfp385a, Zfp467, Zfp516, Zfp526, Zfp574, Zfp598, Zfp622, Zfp746, Zfp787, Zfpm1, Zfyve27, Zfyve28, Zgpat, Zmat5, ZNF395, ZNF777, ZNF831, Znfx1, Zscan25,
Zswim4, Zswim8, Zxdc

Down-regulated or lower (743):
Dcc, Abcc9, Abhd17b, Abhd5, Acvr2a, Adam12, Adam19, Adamts12, Adamts17, Adamts18, Adcyap1, Afap1, Akap7, Akt3, Alg13, Alg14, Alg6, Angpt1, Ankle1, Ankra2, Ankrd10, Ankrd44, Anxa3, Ap4e1, Apc,
Aplnr, Arg2, Arhgap11a, Arhgap18, Arhgap28, Arhgap29, Arhgdib, Ark2c, Arl4a, Armc10, Arpc2, Arpc5, Arrdc4, Aspm, Asxl3, Atg12, Atoh1, Atp11b, Atp13a5, Atxn7l3b, Azin1, B3galt2, B3gat2, B3glct, B3gnt5,
Bcl2l11, Bcl6b, Birc5, Bivm, Bloc1s6, Bmp4, Bora, Brca1, Brcc3, Brinp3, Btbd1, Bzw1, C1qtnf6, Cacng4, Cadm1, Calcr, Calcrl, Calu, Capn6, Carf, Carmil1, Cask, Casp3, Casp7, Casp8,
Cav2, Cbx3, Ccdc112, Ccdc39, Ccdc50, Ccdc85a, Ccn3, Ccna2, Ccnb2, Ccnc, Ccnl1, Ccnyl1, Cct6a, Cd1d1, Cd200, Cd24a, Cd40, Cd9, Cd93, Cdc16, Cdc6, Cdca2, Cdca8, Cdh11, Cdh6,
Cdh8, Cdhr1, Cdk1, Cdk2, Cdk6, Cdk8, Cdkl2, Celf2, Celf4, Cemip, Cenpe, Cenpf, Cenpi, Cep15, Cep41, Cep55, Cep68, Cers4, Cfdp1, Cfl2, Chfr, Chl1, Chodl, Chrdl1, Cilk1,
Cip2a, Ckap2, Ckap2l, Clec1a, Clvs2, Clxn, Cnrip1, Cntnap3, Col24a1, Col3a1, Col4a1, Cpne8, Csnk2a1, Ctnna2, Cxadr, Cxxc4, Cybrd1, Cyp51, Cyria, Cyrib, Dab2, Dach1, Dbf4, Dcaf13, Dcaf17,
Dck, Dclk1, Dclre1c, Dcx, Ddah1, Ddx11, Dgkk, Dhfr, Dhx57, Diaph3, Dipk1a, Dkk2, Dmrtb1, Dnmt3a, Donson, Dph6, Dpysl3, Dpysl5, Dr1, Dram2, Draxin, Dse, Dstn, Dtl, Dvl3,
Dync1i2, Dyrk2, Dzip1, Ect2, Ednrb, Eeig2, Egfl6, Egfr, Eif1ax, Eif2s1, Eif3j1, Eif4a1, Elavl4, Elovl4, Elp4, Emid1, Eml4, Emp2, Enpp6, Eny2, Eogt, Epb41l2, Epha5, Erc2, Erg,
Erh, Erln, Esco2, Espl1, Ets1, Exoc5, Exoc6, Exosc9, Ezh2, Fabp7, Fam111a, Fam124a, Fam184b, Fancl, Far2, Fbn1, Fgf13, Fhl1, Fignl1, Filip1, Fkbp1b, Fnbp1l, Foxm1, Frem2, Frmd3,
Frmd4a, Fubp1, Fut9, Fyttd1, Fzd6, Gabra5, Gabrg1, Gabrg3, Galntl6, Galr1, Gas2l3, Gdi2, Ggh, Ghrl, Gjd2, Gjd3, Glce, Glmn, Glra2, Glt8d1, Gmeb1, Gnai3, Gnb4, Gng12, Gng2,
Gng4, Gpc2, Gpcpd1, Gpm6a, Gpr173, Gpr85, Gramd2b, Grip1, Gucy1b1, Guf1, Gulp1, H3-3A, Hacd4, Hapln1, Haus2, Hccs, Hdac2, Hdgfl3, Hells, Hemk2, Hfm1, Hivep3, Hmgb1, Hmgb2, Hmgb3,
Hmgcr, Hmgcs1, Hmgn2, Hmgn3, Hmmr, Hnrnpa1, Hnrnpa2b1, Hnrnpr, Hs6st2, Hsbp1, Hyls1, Ide, Idh1, Idi1, Ido2, Ier3ip1, Igf1, Igf2, Igf2bp2, Igfbpl1, Igsf10, Igsf3, Il13ra1, Ilf2, Inpp5f,
Ireb2, Isoc1, Itga1, Itgb1, Itm2a, Jazf1, Kdm1b, Kdr, Kif11, Kif15, Kif18a, Kif18b, Kif20a, Kif20b, Kif21b, Kif23, Kif2c, Klf6, Klf7, Klf8, Klhl13, Klhl23, Klhl32, Klhl5, Knl1,
Knop1, Knstrn, Kntc1, Kpna2, L1cam, L3mbtl1, Lama4, Lancl2, Lca5, Lcp2, Lekr1, Lhfpl3, Lims1, Lin7c, Lingo2, Lmnb1, Lnpk, Lpl, Lratd2, Lrch2, Lrp8, Lrrc55, Lrrcc1, Lrrtm4, Lsm11,
Ltv1, Luc7l3, Ly75, Lzic, Mad2l1, Magee2, Maoa, Map3k1, Map3k7, Map9, Mapk1ip1l, Mapk8, Mapkbp1, Mapre1, Marchf1, Marchf4, Marcks, Marcksl1, Mblac2, Mbtd1, Mc5r, Mef2c, Meiosin, Memo1, Mest,
Mex3a, Mfap3, Mfap4, Mgat4c, Minar2, Mindy3, Mip, Mki67, Mkrn3, Mlip, Mllt11, Mmgt1, Mmp16, Mmrn1, Mob4, Morf4l2, Mpped2, Mpv17l, Msmo1, Mtif2, Mtpn, Mtx2, Myadm, Myef2, Myo1b,
N4bp2, Nap1l1, Nasp, Nav1, Nav3, Ncaph, Nckap5, Ndc80, Ndufaf7, Nectin3, Nedd1, Nek10, Neto1, Neto2, Nfib, Nhlh1, Nhlh2, Nid1, Nid2, Nifk, Nipa2, Nkap, Nkapd1, Nlgn3, Nlrc3,
Npm1, Npnt, Nras, Nrbp2, Nsdhl, Nsun6, Nt5dc2, Nucb2, Nudcd1, Nudcd2, Nup54, Nusap1, Nutf2, Nvl, Nxpe4, Nxph1, Nyap2, Ola1, Opcml, Orc4, Ostn, Oxct1, Oxtr, Pabpc1, Palmd,
Papln, Pappa2, Parp8, Pbk, Pcdh11x, Pcdh12, Pcdh15, Pcdh18, Pcdha12, Pcdha5, Pclaf, Pcsk5, Pcyt1b, Pde7a, Pdgfra, Pdzrn3, Peli1, Pex3, Pex5l, Pfn4, Pgap1, Pgm2l1, Pgrmc1, Phf14, Phf20l1,
Phtf2, Pimreg, Pkia, Plaa, Plk4, Plod2, Plppr4, Plppr5, Pole2, Polr2d, Polr3k, Ppfibp1, Ppic, Ppid, Ppp1r14c, Ppp2r2a, Ppp2r2b, Ppp3cc, Ppp6c, Prc1, Prelid3b, Prkar2b, Prmt8, Prokr2, Prpf40a,
Prr11, Prrx1, Prss35, Psip1, Psma1, Ptbp2, Ptges3, Ptn, Ptpro, Pum3, Purg, Pus7l, Pwwp2a, Qtman, Rab10, Rab11a, Rab1a, Rabgap1l, Rala, Ralgps2, Rap1a, Rap1b, Raph1, Rars2, Rassf10,
Rassf9, Rbak, Rbbp8, Rbl1, Rbm18, Dsc1, Rcor3, Reep4, Rexo5, Rflnb, Rgs5, Rgs7, Rimklb, Riok1, Rmdn2, Rnasel, Rnd3, Rnf138, Rnf139, Rnf2, Rnf217, Rnf38, Rpgr, Rpl5, Rps6ka6,
Rras2, Rrm2, Rrp15, Rwdd3, S1pr3, Sanbr, Satb1, Scai, Scmh1, Scml2, Scn3b, Scoc, Sdccag8, Sema6a, Sla, Septin11, Septin2, Sestd1, Sfpq, Sfrp1, Sfrp2, Sgcb, Sgo1, Sh3bgrl, Sh3d19,
Sh3glb1, Sh3kbp1, Sh3rf3, Shroom2, Ska2, Slc16a1, Slc16a14, Slc16a7, Slc17a8, Gda, Slc30a10, Slc35b3, Slc35f1, Slc35f5, Slc39a8, Slc40a1, Slc41a2, Slc44a5, Slc6a15, Slc7a1, Slco5a1, Slf1, Sltm, Slx4ip, Smap1,
Smarca1, Smc4, Smc5, Sntb1, Snx10, Snx16, Snx4, Snx7, Socs2, Sox11, Sox4, Sox5, Spaca6, Spast, Spata7, Spats2l, Sptlc2, Sqle, Srr, Srsf1, Srsf10, Srsf11, Srsf12, Srsf3, Srsf5,
Srsf7, St6gal2, St8sia3, St8sia4, Stam2, Stc1, Stmn2, Stradb, Strap, Stx12, Suv39h2, Syap1, Syncrip, Synpr, Tacc3, Tafa1, Tagln2, Tbc1d12, Tbce, Tcerg1, Tcerg1l, Tcp1, Tdg, Tek, Tet1,
Tex9, Tfpi, Tfrc, Tgfb2, Thsd7b, Tia1, Tiam2, Timcc, Tiprl, Tmeff1, Tmem100, Tmem167, Tmem168, Tmem169, Tmem18, Tmem68, Tmod3, Tnc, Tnfaip8, Tnfrsf19, Tnrc18, Top2a, Tpgs2, Tpm4, Tpx2,
Tra2b, Trib2, Trmt13, Trpc4, Tspan13, Tspan6, Ttk, Tusc3, Tyms, Ube2c, Ube2d3, Ube2g1, Ube2n, Ube2w, Uggt2, Upf3b, Usp16, Utp18, Uvssa, Vangl2, Vapa, Vash2, Vcam1, Vcan, Vma21,
Vps36, Blm, Vsig2, Vstm2a, Wdr36, Wdr43, Wdr44, Wsb1, Wwtr1, Xrn2, Ybx1, Yeats2, Yipf5, Zc2hc1a, Zc3h7a, Zc4h2, Zdhhc13, Zdhhc15, Zdhhc2, Zdhhc23, Zfand2a, Zfp1, Zfp207, Zfp280c, Zfp326,
Zfp37, Zfp422, Zfp488, Zfp518b, Zfp57, Zfp608, Zfp711, Zfp770, Zgrf1, Zic3, Zic5, Zkscan2, ZNF184, ZNF35, ZNF606, ZNF660, Zrsr2, Zscan21

Study: GSE189653, GSE203344
